Set: ROCK1 CPC013 SKB 24H:BRD-A10523515-001-02-0:10
Species: Homo sapiens
Database: KEA3, L1000FWD kinase drug targets library
Content: genes that change under drugs that target the kinase (L1000)

Genes (463):
A2M ABAT ABCA8 ABCG1 ABCG2 ACACB ACTA2 ADAM28 ADD3 ADGRF5 ADGRG6 ADM AEBP1 AGER AGTR1 AHNAK AHSP AKR1B10 AKR1C1 AKR1C2 AKR1C3 ALAS2 ALDH1A2 AMIGO2 ANKRD11
ANKRD36B AP3D1 APOC1 APOD APOE AQP3 ARHGDIB ARL4C ARL6IP5 ASNS ASS1 ATF3 ATP1A1 ATP8A1 ATP9A ATRX ATXN1 B4GALT6 BANK1 BASP1 BCL2A1 BEX1 BEX4 BGN BHMT2
BIRC5 BST2 BTN3A2 C5AR1 CA12 CALD1 CALM1 CAP2 CAPN3 CBS CCDC85B CCND2 CD302 CD38 CD40 CD47 CD59 CD74 CD83 CD86 CD93 CD99 CDC25B CDC42BPA CDC42EP3
CDH5 CDH6 CEACAM6 CELF2 CES1 CFD CFLAR CHAC1 CHI3L1 CHST2 CITED2 CKS1B CLCA1 CLDN10 CLDN5 CLEC7A CLGN CNOT4 CNPY3 COG7 COL11A1 COL15A1 COL6A2 COL6A3 COTL1
CPS1 CREG1 CRELD2 CSGALNACT1 CSRP1 CSRP2 CST3 CSTA CTDSP2 CTSA CTSC CTSW CXCL10 CXCL11 CXCL13 CXCL9 CXCR4 CYP1B1 CYP3A4 CYP3A5 CYTIP CYTL1 DDX3Y DDX5 DEGS1
DESI2 DIO1 DIRAS3 DLK1 DMTF1 DNAJA3 DNAJB9 DNAJC6 DNASE1L3 DSG1 DUSP4 DUSP5 DYNLT1 EAF2 EDNRB EFEMP1 EGR2 EGR3 EIF5A EIF5B EMP2 EMX2 ENG EPB41L4B EPHA3
EPRS1 ERAP2 ERG ERMP1 ESF1 ETFB F2RL1 F8 FABP1 FABP4 FABP7 FASTKD5 FBN2 FCGBP FGB FGG FGL2 FHL2 FHOD1 FIS1 FKBP10 FLNA FN1 FOLH1 FOLR1
FPR3 FTH1 FYB1 GABRP GADD45B GAL GALNT6 GATM GBP1 GIMAP5 GMFB GMPR GNE GOLGA8H GPC4 GPM6A GPM6B GPX2 GRB14 GRIA2 GRN GSN GUSBP11 HADHA HBD
HEATR1 HEY1 HGF HLA-B HLA-E HLA-F HLA-G HNRNPA2B1 HOXB2 HPGD HS3ST1 HSD17B11 HSPA13 HYOU1 ID1 IDO1 IFI16 IGFBP3 IGKC IGL IGLL3P IL1RN IL6ST IRS2 ITGA6
ITM2A ITPRID2 JMJD6 KCNE4 KCNH2 KCNJ16 KCTD14 KRT7 KYNU LAMA4 LAMB1 LDLR LGALS3 LIPG LORICRIN LOX LRP12 LTBP3 LTF LYPLA1 MAB21L2 MAFF MAGEA3 MAGEA6 MAK16
MAN1A1 MAOA MARCHF1 MBNL1 MEF2C MFAP5 MGP MICA MLLT11 MLPH MMP12 MRPS12 MSL1 MSMB MSRA MSX1 MTERF3 MTSS1 MTUS1 MUC16 MVP MYCN MYH11 MYO6 NCF2
NDUFA6 NDUFB4 NEBL NEFH NOTCH3 NPR3 NPY NRN1 NRP1 NUDT9 NXN OGDHL OPN3 OVGP1 OXA1L OXTR P3H2 PALLD PCLAF PCYOX1 PDCD4 PDE3B PDIA4 PDZK1 PECAM1
PECR PEG3 PELI1 PIK3CA PIN1 PLAGL1 PLCB4 PLIN2 PLS3 PLSCR4 PLXND1 PMP22 PNMA2 PNPLA2 PODXL PON2 POPDC3 PPOX PPP2R5A PPT1 PRDX2 PRSS2 PRSS3 PSAT1 PSG5
PSMA3 PTGER3 PTGIS PTPRCAP PYCR1 RAB2A RABGAP1L RAI14 RASIP1 RBM25 RBPMS RGS2 RGS3 RGS5 RPL23 RPS4Y1 RPS6KA1 RRAS2 RRM2 RTN1 RTN4 S100B SATB2 SCAF11 SCGB2A1
SCML1 SCRN1 SDC2 SEC61G SEC63 SELENBP1 SEPTIN4 SERINC3 SERPINA1 SERPINB4 SERPINE1 SERPING1 SERPINH1 SF1 SFN SFTPC SHMT2 SI SLC16A1 SLC16A6 SLC20A1 SLC27A2 SLC2A1 SLC38A1 SLC46A3
SLC75A1 SLC7A1 SLC7A5 SLIT2 SMARCD2 SMPDL3A SNCA SNRPE SOS1 SOX11 SPARCL1 SPATS2L SPEN SPTBN1 SRGN SRP19 SRPX ST3GAL5 ST3GAL6 STAB1 STAT1 STC2 STIP1 STK32B SVIL
SYNM SYPL1 TARBP1 TARS1 TBC1D9B TBL1X TCEAL9 TENT4A TFB2M TFPI TGFBR2 TGM2 THBD THBS1 TIE1 TIMM9 TKTL1 TLE4 TLR1 TLR4 TM4SF1 TMED5 TMEM176B TMEM70 TMSB15B
TNFAIP6 TNFRSF1A TPM1 TPSAB1 TPSB2 TRIO TRPV2 TSPAN7 TSPYL5 TUBB2A TUFT1 TXNDC9 TYROBP UBE2A UBE2E3 UQCR11 USF2 VCAN VIPR1 VSNL1 VWF WASF1 WFDC1 WLS WSB2
WT1 WWTR1 XCL1 XPNPEP1 YWHAQ ZC3H15 ZFP36L2 ZFPM2 ZMYND11 ZNF124 ZNF395 ZNF586 ZWINT
